# Gallic acid (hydrate)_SW 1088

Organism: Homo sapiens
Source: Harmonizome dataset Tahoe Therapeutics Tahoe 100M Perturbation Atlas
Set type: drug perturbation
Association: gene-drug perturbation associations by differential expression of gene following drug perturbation
Measurement: gene expression by RNA-seq

Gallic acid (hydrate) perturbation in SW 1088 cell line (Tahoe Therapeutics)

Increased expression (100):
- HSP90B1 (heat shock protein 90 beta family member 1)
- ZC3HAV1 (zinc finger CCCH-type containing, antiviral 1)
- MT2A (metallothionein 2A)
- ERRFI1 (ERBB receptor feedback inhibitor 1)
- HSPA5 (heat shock protein family A (Hsp70) member 5)
- VIM (vimentin)
- FAM13A (family with sequence similarity 13 member A)
- HYCC1 (hyccin PI4KA lipid kinase complex subunit 1)
- ERO1A (endoplasmic reticulum oxidoreductase 1 alpha)
- ATP13A3 (ATPase 13A3)
- TMEM165 (transmembrane protein 165)
- AKAP12 (A-kinase anchoring protein 12)
- EGFR (epidermal growth factor receptor)
- RABGEF1 (RAB guanine nucleotide exchange factor 1)
- NR3C1 (nuclear receptor subfamily 3 group C member 1)
- PLOD2 (procollagen-lysine,2-oxoglutarate 5-dioxygenase 2)
- INSIG2 (insulin induced gene 2)
- COPB1 (coat protein complex I subunit beta 1)
- GBE1 (1,4-alpha-glucan branching enzyme 1)
- AKAP9 (A-kinase anchoring protein 9)
- SEC24A (SEC24 homolog A, COPII component)
- RPL37A (ribosomal protein L37a)
- VMP1 (vacuole membrane protein 1)
- HSP90AB1 (heat shock protein 90 alpha family class B member 1)
- HNRNPR (heterogeneous nuclear ribonucleoprotein R)
- CALD1 (caldesmon 1)
- FNDC3A (fibronectin type III domain containing 3A)
- SND1 (staphylococcal nuclease and tudor domain containing 1)
- PDIA3 (protein disulfide isomerase family A member 3)
- ZSWIM6 (zinc finger SWIM-type containing 6)
- UBA6 (ubiquitin like modifier activating enzyme 6)
- CDH13 (cadherin 13)
- STC1 (stanniocalcin 1)
- UGCG (UDP-glucose ceramide glucosyltransferase)
- LIMS1 (LIM zinc finger domain containing 1)
- SAMD4A (sterile alpha motif domain containing 4A)
- SLC4A7 (solute carrier family 4 member 7)
- RPS8 (ribosomal protein S8)
- ZFAND3 (zinc finger AN1-type containing 3)
- SEC24D (SEC24 homolog D, COPII component)
- NAMPT (nicotinamide phosphoribosyltransferase)
- NRXN3 (neurexin 3)
- HILPDA (hypoxia inducible lipid droplet associated)
- EHBP1 (EH domain binding protein 1)
- HELZ (helicase with zinc finger)
- ETS1 (ETS proto-oncogene 1, transcription factor)
- ANKRD11 (ankyrin repeat domain 11)
- PDLIM5 (PDZ and LIM domain 5)
- RAB8B (RAB8B, member RAS oncogene family)
- SPTBN1 (spectrin beta, non-erythrocytic 1)
- HNRNPC (heterogeneous nuclear ribonucleoprotein C)
- INTS6 (integrator complex subunit 6)
- PGM3 (phosphoglucomutase 3)
- HIP1 (huntingtin interacting protein 1)
- CXCL8 (C-X-C motif chemokine ligand 8)
- MBNL2 (muscleblind like splicing regulator 2)
- ATP2C1 (ATPase secretory pathway Ca2+ transporting 1)
- RND3 (Rho family GTPase 3)
- HNRNPH1 (heterogeneous nuclear ribonucleoprotein H1)
- BACE2 (beta-secretase 2)
- SOCS5 (suppressor of cytokine signaling 5)
- TENT2 (terminal nucleotidyltransferase 2)
- B4GALT5 (beta-1,4-galactosyltransferase 5)
- SLC41A2 (solute carrier family 41 member 2)
- PTPRM (protein tyrosine phosphatase receptor type M)
- CA12 (carbonic anhydrase 12)
- ZNF207 (zinc finger protein 207)
- NAP1L1 (nucleosome assembly protein 1 like 1)
- UBN2 (ubinuclein 2)
- AUH (AU RNA binding methylglutaconyl-CoA hydratase)
- CAPZA1 (capping actin protein of muscle Z-line subunit alpha 1)
- ARHGAP24 (Rho GTPase activating protein 24)
- ASPH (aspartate beta-hydroxylase)
- FBXW7 (F-box and WD repeat domain containing 7)
- CNOT8 (CCR4-NOT transcription complex subunit 8)
- NCOR1 (nuclear receptor corepressor 1)
- HDAC9 (histone deacetylase 9)
- BHLHE40 (basic helix-loop-helix family member e40)
- SUPT6H (SPT6 homolog, histone chaperone and transcription elongation factor)
- LRBA (LPS responsive beige-like anchor protein)
- SPAG9 (sperm associated antigen 9)
- YEATS2 (YEATS domain containing 2)
- NUDCD3 (NudC domain containing 3)
- RPS27 (ribosomal protein S27)
- DDX18 (DEAD-box helicase 18)
- UBE2H (ubiquitin conjugating enzyme E2 H)
- RAB10 (RAB10, member RAS oncogene family)
- GFPT1 (glutamine--fructose-6-phosphate transaminase 1)
- SEC61A1 (SEC61 translocon subunit alpha 1)
- VEGFC (vascular endothelial growth factor C)
- GLG1 (golgi glycoprotein 1)
- USP47 (ubiquitin specific peptidase 47)
- RAP1A (RAP1A, member of RAS oncogene family)
- SERPINE2 (serpin family E member 2)
- GARS1 (glycyl-tRNA synthetase 1)
- LUC7L3 (LUC7 like 3 pre-mRNA splicing factor)
- SPATS2L (spermatogenesis associated serine rich 2 like)
- GOLGA4 (golgin A4)
- YWHAG (tyrosine 3-monooxygenase/tryptophan 5-monooxygenase activation protein gamma)
- AGO3 (argonaute RISC catalytic component 3)

Decreased expression (100):
GAPDH, FN1, COL1A1, TGFBI, SPARC, COL6A3, IGFBP3, ACTG1, CYP1B1, COL6A1, LDHA, CCNI, EGR1, POTEF, AHNAK, TNS3, CALR, COL1A2, PSD3, PHLDA1, PKM, MAP1B, AP3B1, TUBB, TANK,
FTH1, HMGB1, DKK3, LGALS1, EFNA5, SLC8A1, LOX, SMAD3, TNNC1, SF3B3, HMGA2, PDE4D, COL5A1, RPL34, H3-3B, SREBF2, MAP3K2, RPL28, MMP2, LPP, MAML2, SLC25A3, DDX50, VDAC1, ESYT2,
HLA-B, CST3, ITGA3, COL5A2, NCOA7, NCOR2, UBE2D2, LOXL2, TNRC6B, RALY, PIAS1, ELP4, EFHD2, PLEKHA5, FTL, AFF3, RBMS1, NFATC3, AK1, ERCC6L2, IRF2BP2, AFAP1, ANO6, UBAC2, PAFAH1B1,
RPS14, RPLP1, RRBP1, ZNF395, VGLL4, MARCHF6, RAB7A, NSD1, GNAS, NACA, MIER1, ELL2, TIMP3, SLC6A6, PABPC1, ITGA5, GFPT2, GSK3B, EIF3D, C2CD2, SLC7A11, F3, FRS2, CD109, LMAN2
